Organism: Homo sapiens
Source: CM4AI KOLF21J CRISPRi Gene Perturbation Atlas, Harmonizome

Up-regulated genes (220):
ABCC9 ADRA2A ALOX15 AMBP ANGPTL3 ANXA1 AOC1 AQP7 ASCL2 ASTL ATG16L2 ATG4A ATP6AP1 B3GNT9 BORCS7 C11orf16 C1GALT1C1L C1orf141 C1orf146 C1QL4 C1QTNF3 C5AR2 CAGE1 CAPN6 CASD1
CATSPERT CCDC175 CCDC38 CCDC42 CCDC83 CD33 CDCP2 CEBPE CELF3 CIMIP5 CIMIP6 CKM CLEC6A CMTM5 CNTN5 CPS1 CRYBB3 CST5 CXCL16 CYP2A13 DCAF4L1 DNAAF1 DRD2 DUOXA1 DUSP13B
DYNLT5 EBF2 ELANE ERP27 F7 FAM3D FCGR2B FITM1 FOXL1 GABRD GCSH GJB3 GLRA3 GMNC GNAT3 GOLGA6L4 GPR52 GPR55 GSDMA GSTT2 GUCY2F HACD2 HAS1 HGD HNRNPCL1
HOXA7 HSPB7 IDO2 IFITM5 IFT57 IL21R IRX1 IZUMO4 KLF1 KLHL1 KLK3 KRT14 KRTAP13-4 LAMP5 LDHAL6A LMNTD1 LMX1B LRCOL1 LRP2BP LRRIQ4 LUC7L3 LYZL4 MACC1 MAP1LC3B MB
MIOX MITD1 MLH3 MMP3 MOB1A MS4A6E MSX1 MT1A MYBPHL MYH13 MYO7B NPAS4 NPIPB8 NPM3 NR5A1 NRGN NRXN3 NT5DC4 NXNL1 OCSTAMP OR2A25 OR51I2 OR6J1 PAQR9 PAX2
PDE6A PDHA1 PEAR1 PHACTR3 PNMA6F PPP1R3G PRR15 PRR15L PRR22 PRR35 PTPN20 PXT1 RAET1E RAX RBMXL3 RCOR3 RFC1 RGL4 RGPD4 RHEX RNF222 RNF224 RNGTT RPL21 RSPH10B
RTL8C SACK1A SAP30L SCN10A SCRT1 SEMA7A SERPINB2 SERTM1 SESN3 SFTA2 SH2D1B SIX2 SIX3 SIX6 SKA3 SLC12A3 SLC22A9 SLC35A3 SLC67A2 SLC6A7 SLCO1C1 SMAD6 SMAGP SMPD1 SNRPD2
SPATA4 SPDEF SPDL1 SRD5A2 SSTR3 ST6GALNAC1 STMND1 STX11 SUN3 TAFA3 TARM1 TAS1R3 TBC1D8B TCF3 TEX13A TEX13C TEX26 THRSP TM4SF19 TMEM121 TMEM191C TMEM235 TMIGD2 TMPRSS4 TMSB4X
TNFRSF13B TNFRSF9 TNFSF15 TOE1 TOM1L2 TREML2 TRIML1 TSPAN19 TSPO UBXN10 UPK3A UPK3B USP46 VTCN1 WFDC11 WWP1 YPEL4 ZNF155 ZNF705D ZNF85

Silenced gene: DNAJA4
